Organism: Mus musculus
Source: Enrichr library RNAseq Automatic GEO Signatures Mouse
Set type: genes differentially expressed between conditions of a GEO RNA-seq study

Up-regulated or higher (249):
Abr, AC149090.1, Acot7, Acsbg1, Adam19, Adamts10, Adora2a, Agfg2, Ahnak, Akna, Ankrd50, Apaf1, Apbb1ip, Arhgap26, Arhgap45, Arhgef18, As3mt, Asxl1, Atf6, Atp2a3, Atp2b1, Atp2b4, Atp8b2, Atp8b4, Atxn1,
B4galt5, Baiap3, Bcl11b, Bicral, Bin2, Capn2, Ccdc50, Ccdc88c, Ccl5, Ccr2, Ccr5, Cd44, Cd47, Cd48, Cdc25b, Cep250, Chsy1, Cited2, Cln3, Cobll1, Coro7, Crot, Ctla2a, Cx3cr1, Cxcr3,
Cyria, Cyth4, Dennd1c, Dennd4c, Dennd5a, Diaph1, Dnajc1, Dock2, Dock5, Dok2, Ehbp1l1, Ehmt2, Elf4, Eloa, Ern1, Ets1, Ezh2, F2r, Fam131b, Fhip1b, Fkbp5, Flna, Fyn, Gfod1, Gfpt1,
Gimap3, Gimap4, Gimap7, Gm26992, Gm28438, Gna15, Gnptab, Golm1, Gramd1b, Gramd2b, Gsap, Gvin2, Gzmb, Gzmk, H2-Q5, H2-Q7, Hcls1, Hdhd5, Heca, Hip1, Hip1r, Hmgb2, Hopx, Id2, Ikzf3,
Il12rb2, Il18r1, Il18rap, Inpp4a, Itga4, Itgal, Itgam, Itgax, Itgb1, Itgb2, Jak1, Jak3, Kcnk5, Kdm3b, Kdm6a, Khnyn, Kif14, Kif21b, Klrc1, Klrc2, Klrk1, L1cam, Lax1, Lck, Lfng,
Lgals1, Lgals3, Lmnb1, Lpin1, Lrrk1, Lsp1, Ltk, Ly6c2, Mapre2, Lpcat4, Mdfic, Ms4a4b, Ms4a6b, Myo18a, Myo1f, Myo1g, Myo9b, N4bp1, Nbeal2, Ncln, Neil3, Nfatc3, Nfic, Nhsl2, Nipal3,
Nkg7, Nlrc5, Nod1, Nsd2, Nsmaf, Osbpl3, Peak1, Pear1, Pfkp, Pik3ap1, Plec, Plek, Plekhb2, Pogk, Rpa2, Pou2f2, Ppp1r12a, Ppp3cc, Prex1, Prf1, Prkca, Prr13, Prrc2b, Prune1, Ptms,
Ptprj, Racgap1, Rap1b, Rap1gap2, Rap2a, Rasa3, Rasgrp2, Rgs3, Rhbdf2, Ric1, Rinl, Rora, Runx2, S100a10, S100a4, S100a6, S1pr5, Sema4a, Septin11, Sfi1, Sgo2a, Sh2d3c, Sike1, Slamf7, Slc1a5,
Slc20a1, Slc2a3, Slc4a7, Slco3a1, Smap1, Smpdl3b, Snx5, Xdh, Spata13, Spn, Srcin1, Ssh1, St3gal4, St3gal6, Stat4, Sun1, Sytl2, Tacc1, Tbkbp1, Tbx21, Tcirg1, Thy1, Tm6sf1, Tmem151a, Tmem37,
Tmem71, Tnfrsf8, Top2a, Trak1, Ttc39b, Tulp4, Txndc5, Tyk2, Ube2g2, Unc119b, Usp48, Vmp1, Wfikkn2, Wipf1, Xrn2, Xylt1, Ybx3, Zbtb38, Zbtb7b, Zeb2, Zfc3h1, Zfhx2, Zmiz1, Zswim8

Down-regulated or lower (250):
Ccr9, Actn1, Acvr1b, Aff3, Art4, Atic, Bzw2, Ccr7, Cct3, Cct4, Cd74, Cox7a2l, Ctdsp2, Cxcr4, Cybb, Dapl1, Ddit4, Dnaja1, Dse, Dusp6, Dzip1, Eef1a1, Eef1b2, Eef1g, Eif2s3y,
Eif4a1, Eif4b, Eif5a, Elovl5, Emb, Ets2, Etv3, Evl, Fam169b, Fau, Fbl, Filip1l, Fmnl3, Foxo1, Gart, Gm10275, Gm15500, Gm28439, Gm29216, Gm4332, Gm7536, Gm9794, Gm9843, Gpatch4, H2-Aa,
H2-Ab1, H2-Eb1, H2-Ob, Hmgn1, Hsd17b11, Hsp90ab1, Hspa8, Hspa9, Hspe1, Ifi208, Ifngr2, Ift80, Igf1r, Igfbp4, Ighm, Igkc, Il4ra, Il6ra, Il6st, Il7r, Impdh2, Ipo4, Itgae, Kbtbd11, Kcnn4,
Kctd12, Mpp1, Klk8, Lbh, Lef1, Limd2, Lipa, Ltb, Mettl9, mt-Atp6, mt-Atp8, mt-Co1, mt-Co2, mt-Cytb, mt-Nd1, mt-Nd3, mt-Nd4, Mybbp1a, N4bp2, Naca, Nedd4l, Myc, Npc2, Npm1, Nsa2,
Nsg2, Nsun2, Oasl2, Pcbp1, Pcsk1, Pdk1, Pdlim1, Peli1, Pik3ip1, Plekha1, Pou2af1, Ppia, Ppp1r14b, Prdx6, Ptma, Rab3ip, Rab6b, Rabac1, Rack1, Ralgps2, Rbm38, Rcc2, Rcl1, Rcsd1, Retnlg,
Rflnb, Rgs10, Rhoh, Rnf130, RP24-560O24.2, Rpl10, Rpl10-ps3, Rpl10a, Rpl11, Rpl12, Rpl13, Rpl14, Rpl15, Rpl15-ps3, Rpl17, Rpl18, Rpl18a, Rpl19, Rpl21, Rpl22, Rpl22l1, Rpl23, Rpl23a, Rpl26, Rpl28,
Rpl28-ps1, Rpl3, Rpl30, Rpl31, Rpl31-ps8, Rpl32, Rpl35, Rpl35a, Rpl35rt, Rpl36a, Rpl37, Rpl37a, Rpl38, Rpl39, Rpl4, Rpl41, Rpl6, Rpl7, Rpl7a, Rpl8, Rpl9, Rplp0, Rplp1, Rplp2, Rps10,
Rps11, Rps12-ps3, Rps13, Rps14, Rps15, Rps15a, Rps16, Rps16-ps2, Rps17, Rps18, Rps19, Rps2, Rps20, Rps21, Rps23, Rps23-ps1, Rps24, Rps25, Rps26, Rps27, Rps27a, Rps28, Rps29, Rps3, Rps3a1,
Rps4x, Rps5, Rps6, Rps7, Rps7-ps3, Rps8, Rps9, Rpsa, Scml4, Selenop, Sell, Sesn3, Sh3bp5, Sh3pxd2a, Slc16a5, Slfn5, Smad1, Socs3, Sorcs2, Spint2, Srm, Ssh2, Stip1, Tbl1x, Tcf7,
Tdrp, Tfap4, Tgtp1, Tgtp2, Timp2, Tlr1, Tmem38b, Tmsb10, Tnfaip8, Tox, Tpd52, Tpt1, Tpt1-ps3, Treml2, Trib2, Trio, Trp53, Tsc22d3, Tspan13, Tsr1, Tuba1b, Tuba4a, Tubb5, Uba52rt, Wdr46

Gene set: Compendium Cd8 Cell Data GSE111902 3
Study: GSE111902
